# AB-05-FB25_0.01uM

Organism: Homo sapiens
Source: Harmonizome dataset NIBR DRUG-seq U2OS MoA Box Gene Expression Profiles
Set type: drug perturbation
Association: gene-drug perturbation associations by differential expression of gene following drug perturbation
Measurement: gene expression by RNA-seq

Dose=0.01uM, Pirenzepine, Muscarinic M1 Antagonists targeting CHRM1 (Novartis, 4848)

Increased expression (32):
- RPS14 (ribosomal protein S14)
- FAU (FAU ubiquitin like and ribosomal protein S30 fusion)
- RPS29 (ribosomal protein S29)
- RPL38 (ribosomal protein L38)
- RPL37A (ribosomal protein L37a)
- RPLP1 (ribosomal protein lateral stalk subunit P1)
- C19orf33 (chromosome 19 open reading frame 33)
- RPS21 (ribosomal protein S21)
- RPS27 (ribosomal protein S27)
- RPL18 (ribosomal protein L18)
- S100A2 (S100 calcium binding protein A2)
- RPS10 (ribosomal protein S10)
- RPLP2 (ribosomal protein lateral stalk subunit P2)
- COX8A (cytochrome c oxidase subunit 8A)
- ROMO1 (reactive oxygen species modulator 1)
- ATP5F1E (ATP synthase F1 subunit epsilon)
- SNRPD2 (small nuclear ribonucleoprotein D2 polypeptide)
- UQCR11 (ubiquinol-cytochrome c reductase, complex III subunit XI)
- MRPL33 (mitochondrial ribosomal protein L33)
- RPL35A (ribosomal protein L35a)
- RPL18A (ribosomal protein L18a)
- RPS19 (ribosomal protein S19)
- ATP5MF (ATP synthase membrane subunit f)
- HSP90AB1 (heat shock protein 90 alpha family class B member 1)
- RPL27 (ribosomal protein L27)
- MRPL14 (mitochondrial ribosomal protein L14)
- NDUFA9 (NADH:ubiquinone oxidoreductase subunit A9)
- S100A6 (S100 calcium binding protein A6)
- MRPL52 (mitochondrial ribosomal protein L52)
- RPS27A (ribosomal protein S27a)
- MAST4 (microtubule associated serine/threonine kinase family member 4)
- MYDGF (myeloid derived growth factor)

Decreased expression (6):
- MYL6 (myosin light chain 6)
- PKM (pyruvate kinase M1/2)
- AEBP1 (AE binding protein 1)
- MCM3 (minichromosome maintenance complex component 3)
- PMEPA1 (prostate transmembrane protein, androgen induced 1)
- NFKBIA (NFKB inhibitor alpha)

Link: https://pubchem.ncbi.nlm.nih.gov/compound/4848
